Set: CPC001 VCAP 6H-tws119-10.0
Species: Homo sapiens
Database: Enrichr library LINCS L1000 Chem Pert
Set type: genes differentially expressed after treatment with a drug or compound
Resource: https://clue.io/

Up-regulated or higher (7):
- ATOH1 (atonal bHLH transcription factor 1)
- ATP6V0E1 (ATPase H+ transporting V0 subunit e1)
- CYP51A1 (cytochrome P450 family 51 subfamily A member 1)
- DERA (deoxyribose-phosphate aldolase)
- FXYD5 (FXYD domain containing ion transport regulator 5)
- NOTCH1 (notch receptor 1)
- NPAS1 (neuronal PAS domain protein 1)

Down-regulated or lower (20):
- EPB41L2 (erythrocyte membrane protein band 4.1 like 2)
- GPER1 (G protein-coupled estrogen receptor 1)
- CDC25B (cell division cycle 25B)
- AKT1 (AKT serine/threonine kinase 1)
- ACTL8 (actin like 8)
- SMYD3 (SET and MYND domain containing 3)
- CNOT8 (CCR4-NOT transcription complex subunit 8)
- CDKN2D (cyclin dependent kinase inhibitor 2D)
- APOE (apolipoprotein E)
- ALMS1 (ALMS1 centrosome and basal body associated protein)
- ZSCAN12 (zinc finger and SCAN domain containing 12)
- PPIA (peptidylprolyl isomerase A)
- ABCD3 (ATP binding cassette subfamily D member 3)
- PDE4DIP (phosphodiesterase 4D interacting protein)
- CEP72 (centrosomal protein 72)
- ADCYAP1 (adenylate cyclase activating polypeptide 1)
- ALDH1A3 (aldehyde dehydrogenase 1 family member A3)
- SKIC2 (SKI2 subunit of superkiller complex)
- KCNQ2 (potassium voltage-gated channel subfamily Q member 2)
- CRYZ (crystallin zeta)
